# CPC004 HCC515 6H-penicillin g potassium-10.0

Organism: Homo sapiens
Source: Enrichr library LINCS L1000 Chem Pert
Set type: genes differentially expressed after treatment with a drug or compound
Resource: https://clue.io/

Up-regulated or higher (65):
- CXCR5 (C-X-C motif chemokine receptor 5)
- RNPS1 (RNA binding protein with serine rich domain 1)
- DSN1 (DSN1 component of MIS12 kinetochore complex)
- BET1 (Bet1 golgi vesicular membrane trafficking protein)
- LAPTM4A (lysosomal protein transmembrane 4 alpha)
- PKLR (pyruvate kinase L/R)
- PPID (peptidylprolyl isomerase D)
- NRXN2 (neurexin 2)
- KPNB1 (karyopherin subunit beta 1)
- TIPARP (TCDD inducible poly(ADP-ribose) polymerase)
- CGRRF1 (cell growth regulator with ring finger domain 1)
- CUL9 (cullin 9)
- GRK3 (G protein-coupled receptor kinase 3)
- ADRA1A (adrenoceptor alpha 1A)
- FRMPD1 (FERM and PDZ domain containing 1)
- IFNA2 (interferon alpha 2)
- IL16 (interleukin 16)
- CRELD2 (CRELD disulfide isomerase 2)
- CHCHD7 (coiled-coil-helix-coiled-coil-helix domain containing 7)
- PTMA (prothymosin alpha)
- AKR1C3 (aldo-keto reductase family 1 member C3)
- ALG8 (ALG8 alpha-1,3-glucosyltransferase)
- CNDP2 (carnosine dipeptidase 2)
- SLC38A6 (solute carrier family 38 member 6)
- LSM14A (LSM14A mRNA processing body assembly factor)
- KIAA0753 (KIAA0753)
- PLEKHH3 (pleckstrin homology, MyTH4 and FERM domain containing H3)
- ATG4A (autophagy related 4A cysteine peptidase)
- PRPF4 (pre-mRNA splicing tri-snRNP complex factor PRPF4)
- ATP2B2 (ATPase plasma membrane Ca2+ transporting 2)
- CACNA1G (calcium voltage-gated channel subunit alpha1 G)
- FSD1 (fibronectin type III and SPRY domain containing 1)
- GMFB (glia maturation factor beta)
- TGM1 (transglutaminase 1)
- CBLL1 (Cbl proto-oncogene like 1)
- ZNF493 (zinc finger protein 493)
- ABHD6 (abhydrolase domain containing 6, acylglycerol lipase)
- ELAC2 (elaC ribonuclease Z 2)
- GLO1 (glyoxalase I)
- HHLA1 (HHLA1 neighbor of OC90)
- RELB (RELB proto-oncogene, NF-kB subunit)
- STUM (stum, mechanosensory transduction mediator homolog)
- IFT122 (intraflagellar transport 122)
- KCND3 (potassium voltage-gated channel subfamily D member 3)
- IGHM (immunoglobulin heavy constant mu)
- BTD (biotinidase)
- RAD50 (RAD50 double strand break repair protein)
- PSORS1C2 (psoriasis susceptibility 1 candidate 2)
- DNMT1 (DNA methyltransferase 1)
- EID1 (EP300 interacting inhibitor of differentiation 1)
- CD46 (CD46 molecule)
- TANK (TRAF family member associated NFKB activator)
- AMHR2 (anti-Mullerian hormone receptor type 2)
- NFIB (nuclear factor I B)
- MARS1 (methionyl-tRNA synthetase 1)
- PTPN13 (protein tyrosine phosphatase non-receptor type 13)
- EPS8L1 (EPS8 signaling adaptor L1)
- AASS (aminoadipate-semialdehyde synthase)
- ZFAND5 (zinc finger AN1-type containing 5)
- PIK3R3 (phosphoinositide-3-kinase regulatory subunit 3)
- KLHL35 (kelch like family member 35)
- ATP2A3 (ATPase sarcoplasmic/endoplasmic reticulum Ca2+ transporting 3)
- IQCH (IQ motif containing H)
- BRD3OS (BRD3 opposite strand)
- FCER1G (Fc epsilon receptor Ig)

Down-regulated or lower (67):
- ABCD3 (ATP binding cassette subfamily D member 3)
- ACSBG1 (acyl-CoA synthetase bubblegum family member 1)
- ADAM17 (ADAM metallopeptidase domain 17)
- ADAR (adenosine deaminase RNA specific)
- ADGRA2 (adhesion G protein-coupled receptor A2)
- AIPL1 (AIP like 1 HSP90 co-chaperone)
- AKR1C1 (aldo-keto reductase family 1 member C1)
- ALDH3A2 (aldehyde dehydrogenase 3 family member A2)
- ALOX5AP (arachidonate 5-lipoxygenase activating protein)
- ALPK1 (alpha kinase 1)
- APBB2 (amyloid beta precursor protein binding family B member 2)
- APOC4 (apolipoprotein C4)
- ARHGAP26 (Rho GTPase activating protein 26)
- ARHGAP35 (Rho GTPase activating protein 35)
- ARHGEF6 (Rac/Cdc42 guanine nucleotide exchange factor 6)
- ASAP3 (ArfGAP with SH3 domain, ankyrin repeat and PH domain 3)
- ASGR2 (asialoglycoprotein receptor 2)
- ATP2B1 (ATPase plasma membrane Ca2+ transporting 1)
- ATP2B3 (ATPase plasma membrane Ca2+ transporting 3)
- BCAT2 (branched chain amino acid transaminase 2)
- BEX4 (brain expressed X-linked 4)
- BLOC1S1 (biogenesis of lysosomal organelles complex 1 subunit 1)
- BRCA2 (BRCA2 DNA repair associated)
- C6 (complement C6)
- CACNB1 (calcium voltage-gated channel auxiliary subunit beta 1)
- CALCB (calcitonin related polypeptide beta)
- CASP1 (caspase 1)
- CD6 (CD6 molecule)
- CDH4 (cadherin 4)
- CHD7 (chromodomain helicase DNA binding protein 7)
- CHRNG (cholinergic receptor nicotinic gamma subunit)
- CLDN14 (claudin 14)
- CORO1A (coronin 1A)
- CPS1 (carbamoyl-phosphate synthase 1)
- CREBBP (CREB binding lysine acetyltransferase)
- CSN1S1 (casein alpha s1)
- CXCR1 (C-X-C motif chemokine receptor 1)
- CYLD (CYLD lysine 63 deubiquitinase)
- CYSLTR2 (cysteinyl leukotriene receptor 2)
- DLEC1 (DLEC1 cilia and flagella associated protein)
- DNAAF2 (dynein axonemal assembly factor 2)
- DRAP1 (DR1 associated protein 1)
- DYRK1B (dual specificity tyrosine phosphorylation regulated kinase 1B)
- FAM53B (family with sequence similarity 53 member B)
- FKBP15 (FKBP prolyl isomerase family member 15)
- GK2 (glycerol kinase 2)
- GNL3L (G protein nucleolar 3 like)
- GOLGA1 (golgin A1)
- GOLPH3 (golgi phosphoprotein 3)
- HAT1 (histone acetyltransferase 1)
- HEATR1 (HEAT repeat containing 1)
- HESX1 (HESX homeobox 1)
- HFE (homeostatic iron regulator)
- ITGB4 (integrin subunit beta 4)
- NRSN2 (neurensin 2)
- NRTN (neurturin)
- NTRK2 (neurotrophic receptor tyrosine kinase 2)
- PDE4DIP (phosphodiesterase 4D interacting protein)
- PGRMC1 (progesterone receptor membrane component 1)
- PHKB (phosphorylase kinase regulatory subunit beta)
- RAB27A (RAB27A, member RAS oncogene family)
- RRN3 (RNA polymerase I transcription factor RRN3)
- TRIO (trio Rho guanine nucleotide exchange factor)
- VPS28 (VPS28 subunit of ESCRT-I)
- YJU2 (YJU2 splicing factor homolog)
- YME1L1 (YME1 like 1 ATPase)
- ZNF148 (zinc finger protein 148)
